CPC006 AGS 6H-tyrphostin ag 1478-56.78
Homo sapiens, Enrichr library LINCS L1000 Chem Pert

Set type: genes differentially expressed after treatment with a drug or compound
Resource: https://clue.io/

Up-regulated or higher (125):
ABCC1, ACTN2, ADCYAP1, ADH5, AK2, AKR1C2, ALDH7A1, ALG12, ALMS1, ANKRD26, ANP32A, APBA1, APEH, ARID4B, ARIH1, ASMTL, ASRGL1, ATP11B, BIRC2, BMP10, C1orf35, C2CD5, C5, CA14, CAPN10,
CBLL1, CCL25, CD163, CDHR1, CEP76, CFH, CLDN15, CLN5, COCH, COPS7A, COPS7B, COPS8, COQ8A, CPD, CPED1, CROCC, CRTAP, CTSL, CXCL10, CXCL11, CYP51A1, CZIB, DCAF10, DECR2, DMWD,
DNAH9, DNMT3L, DOCK6, DRD2, DTX2, DYNC2LI1, ENSA, ENTREP3, EPOR, ERLIN1, FAM234B, FBXO9, FERRY3, FRZB, GADD45A, GCFC2, GINS3, GRID2, GRIK1, GRM4, GUF1, HBB, HSD17B11, IGF1R, IGHM,
IL22RA1, IMPDH1, ITGA8, ITSN2, JUN, KCNK5, KIF5C, LOX, LSM14A, MAIP1, MARS1, NOTCH2, NR0B1, NR0B2, NRXN3, PACSIN3, PAX4, PAX8, PLCE1, PNLIPRP2, PNP, PPARG, PPFIBP2, PRKAG2, PTMA,
RALBP1, RBM15B, RBMS2, RPA2, RRP8, SLC14A2, SLC27A3, SSBP2, ST3GAL6, TANC2, TAOK2, TBC1D1, TCP11L1, THAP11, TJAP1, TMEM39B, TOR1AIP1, TRAPPC3, UNC93B1, VWA7, WIPI1, ZNF821, ZNF83, ZNF862, ZRSR2

Down-regulated or lower (70):
- ABCG1 (ATP binding cassette subfamily G member 1)
- ABHD2 (abhydrolase domain containing 2, acylglycerol lipase)
- ACSL5 (acyl-CoA synthetase long chain family member 5)
- ADGRB3 (adhesion G protein-coupled receptor B3)
- AHCYL2 (adenosylhomocysteinase like 2)
- AMZ2 (archaelysin family metallopeptidase 2)
- ANKRD12 (ankyrin repeat domain 12)
- AP1M2 (adaptor related protein complex 1 subunit mu 2)
- ARHGDIA (Rho GDP dissociation inhibitor alpha)
- ATP6V1D (ATPase H+ transporting V1 subunit D)
- ATRX (ATRX chromatin remodeler)
- BAHCC1 (BAH domain and coiled-coil containing 1)
- BNC2 (basonuclin zinc finger protein 2)
- BSPRY (B-box and SPRY domain containing)
- CACNA1I (calcium voltage-gated channel subunit alpha1 I)
- CADM4 (cell adhesion molecule 4)
- CALU (calumenin)
- CCL5 (C-C motif chemokine ligand 5)
- CDC23 (cell division cycle 23)
- CDKN1C (cyclin dependent kinase inhibitor 1C)
- CELF2 (CUGBP Elav-like family member 2)
- CENPC (centromere protein C)
- CENPM (centromere protein M)
- CLN3 (CLN3 lysosomal/endosomal transmembrane protein, battenin)
- COL11A2 (collagen type XI alpha 2 chain)
- COL4A1 (collagen type IV alpha 1 chain)
- CRYBB1 (crystallin beta B1)
- DCAF7 (DDB1 and CUL4 associated factor 7)
- DCTN3 (dynactin subunit 3)
- DHRS9 (dehydrogenase/reductase 9)
- DNAJC1 (DnaJ heat shock protein family (Hsp40) member C1)
- DNPH1 (2'-deoxynucleoside 5'-phosphate N-hydrolase 1)
- DPY19L2P2 (DPY19L2 pseudogene 2)
- DTNB (dystrobrevin beta)
- EEF1G (eukaryotic translation elongation factor 1 gamma)
- EGFR (epidermal growth factor receptor)
- EHMT1 (euchromatic histone lysine methyltransferase 1)
- ELP5 (elongator acetyltransferase complex subunit 5)
- EML3 (EMAP like 3)
- EP300 (EP300 lysine acetyltransferase)
- ESRRA (estrogen related receptor alpha)
- FKBP4 (FKBP prolyl isomerase 4)
- FN1 (fibronectin 1)
- GIT2 (GIT ArfGAP 2)
- GPRASP3 (G protein-coupled receptor associated sorting protein family member 3)
- GTF2E2 (general transcription factor IIE subunit 2)
- HADHA (hydroxyacyl-CoA dehydrogenase trifunctional multienzyme complex subunit alpha)
- HFE (homeostatic iron regulator)
- HLF (HLF transcription factor, PAR bZIP family member)
- ICAM3 (intercellular adhesion molecule 3)
- KNOP1 (lysine rich nucleolar protein 1)
- LRRC15 (leucine rich repeat containing 15)
- MTCL1 (microtubule crosslinking factor 1)
- NMT1 (N-myristoyltransferase 1)
- NPRL2 (NPR2 like, GATOR1 complex subunit)
- NREP (neuronal regeneration related protein)
- PCM1 (pericentriolar material 1)
- POP4 (POP4 ribonuclease P/MRP subunit)
- PTK2B (protein tyrosine kinase 2 beta)
- PTPRK (protein tyrosine phosphatase receptor type K)
- RAB11FIP2 (RAB11 family interacting protein 2)
- RFX5 (regulatory factor X5)
- SH3BP5 (SH3 domain binding protein 5)
- SLC1A4 (solute carrier family 1 member 4)
- SLCO5A1 (solute carrier organic anion transporter family member 5A1)
- SPAG7 (sperm associated antigen 7)
- SUGCT (succinyl-CoA:glutarate-CoA transferase)
- TIMM9 (translocase of inner mitochondrial membrane 9)
- TNFRSF4 (TNF receptor superfamily member 4)
- TSPAN4 (tetraspanin 4)
